# CPC008 A549 6H-ncgc00241357-01-10.0

Organism: Homo sapiens
Source: Enrichr library LINCS L1000 Chem Pert
Set type: genes differentially expressed after treatment with a drug or compound
Resource: https://clue.io/

Up-regulated or higher (150):
- CHRDL1 (chordin like 1)
- GNA15 (G protein subunit alpha 15)
- DMTN (dematin actin binding protein)
- ALDH7A1 (aldehyde dehydrogenase 7 family member A1)
- CD8B (CD8 subunit beta)
- CDKN2A (cyclin dependent kinase inhibitor 2A)
- MAN2B1 (mannosidase alpha class 2B member 1)
- BHMT2 (betaine--homocysteine S-methyltransferase 2)
- HLA-F-AS1 (HLA-F antisense RNA 1)
- ALAS1 (5'-aminolevulinate synthase 1)
- CA12 (carbonic anhydrase 12)
- ALDOB (aldolase, fructose-bisphosphate B)
- DPT (dermatopontin)
- CNOT3 (CCR4-NOT transcription complex subunit 3)
- ZNF586 (zinc finger protein 586)
- KIR3DL1 (killer cell immunoglobulin like receptor, three Ig domains and long cytoplasmic tail 1)
- APRT (adenine phosphoribosyltransferase)
- GTF2H3 (general transcription factor IIH subunit 3)
- AP1S1 (adaptor related protein complex 1 subunit sigma 1)
- EDA (ectodysplasin A)
- HMBS (hydroxymethylbilane synthase)
- ALCAM (activated leukocyte cell adhesion molecule)
- CREG1 (cellular repressor of E1A stimulated genes 1)
- ISL1 (ISL LIM homeobox 1)
- CSNK1G2 (casein kinase 1 gamma 2)
- CRISP1 (cysteine rich secretory protein 1)
- CYP2E1 (cytochrome P450 family 2 subfamily E member 1)
- ZSCAN32 (zinc finger and SCAN domain containing 32)
- AIRIM (AFG2 interacting ribosome maturation factor)
- CDO1 (cysteine dioxygenase type 1)
- ACOX3 (acyl-CoA oxidase 3, pristanoyl)
- BAX (BCL2 associated X, apoptosis regulator)
- ELK1 (ETS transcription factor ELK1)
- ANKRA2 (ankyrin repeat family A member 2)
- DST (dystonin)
- EGFR (epidermal growth factor receptor)
- NFIB (nuclear factor I B)
- ZNF862 (zinc finger protein 862)
- ETV2 (ETS variant transcription factor 2)
- FAM53C (family with sequence similarity 53 member C)
- HSPH1 (heat shock protein family H (Hsp110) member 1)
- AOC3 (amine oxidase copper containing 3)
- DNAH3 (dynein axonemal heavy chain 3)
- CTNNA1 (catenin alpha 1)
- DDX52 (DExD-box helicase 52)
- GTSE1 (G2 and S-phase expressed 1)
- CCKBR (cholecystokinin B receptor)
- NPY (neuropeptide Y)
- ACOX1 (acyl-CoA oxidase 1)
- PTPN12 (protein tyrosine phosphatase non-receptor type 12)
- BIRC2 (baculoviral IAP repeat containing 2)
- GP6 (glycoprotein VI platelet)
- DBH (dopamine beta-hydroxylase)
- CSTA (cystatin A)
- C6orf47 (chromosome 6 open reading frame 47)
- GHR (growth hormone receptor)
- ITPR2 (inositol 1,4,5-trisphosphate receptor type 2)
- FOXN3 (forkhead box N3)
- FRS2 (fibroblast growth factor receptor substrate 2)
- TEDC2 (tubulin epsilon and delta complex 2)
- MKNK1 (MAPK interacting serine/threonine kinase 1)
- KLHL26 (kelch like family member 26)
- RELB (RELB proto-oncogene, NF-kB subunit)
- ATXN2L (ataxin 2 like)
- COL1A1 (collagen type I alpha 1 chain)
- CALCRL (calcitonin receptor like receptor)
- H2AX (H2A.X variant histone)
- PTMA (prothymosin alpha)
- FBXO24 (F-box protein 24)
- COPS7B (COP9 signalosome subunit 7B)
- ACTG1 (actin gamma 1)
- ATP6V0A1 (ATPase H+ transporting V0 subunit a1)
- NSG2 (neuronal vesicle trafficking associated 2)
- DRD1 (dopamine receptor D1)
- REEP4 (receptor accessory protein 4)
- BNIP3 (BCL2 interacting protein 3)
- PPP1R14B (protein phosphatase 1 regulatory inhibitor subunit 14B)
- F7 (coagulation factor VII)
- ERBB3 (erb-b2 receptor tyrosine kinase 3)
- KCNK10 (potassium two pore domain channel subfamily K member 10)
- ZNF83 (zinc finger protein 83)
- GNB1L (G protein subunit beta 1 like)
- HMOX2 (heme oxygenase 2)
- GNAI3 (G protein subunit alpha i3)
- GYPA (glycophorin A (MNS blood group))
- GADD45A (growth arrest and DNA damage inducible alpha)
- APOE (apolipoprotein E)
- ANGEL2 (angel homolog 2)
- TGFB2 (transforming growth factor beta 2)
- AIF1 (allograft inflammatory factor 1)
- DHRS12 (dehydrogenase/reductase 12)
- CCNA2 (cyclin A2)
- IDS (iduronate 2-sulfatase)
- FKBP3 (FKBP prolyl isomerase 3)
- RNH1 (ribonuclease/angiogenin inhibitor 1)
- GNAI2 (G protein subunit alpha i2)
- C2CD2L (C2CD2 like)
- CNOT8 (CCR4-NOT transcription complex subunit 8)
- FAH (fumarylacetoacetate hydrolase)
- FAM182B (family with sequence similarity 182 member B)
- H2BC21 (H2B clustered histone 21)
- ARRB2 (arrestin beta 2)
- DUSP1 (dual specificity phosphatase 1)
- ARG2 (arginase 2)
- ZNF91 (zinc finger protein 91)
- COPS8 (COP9 signalosome subunit 8)
- EMG1 (EMG1 N1-specific pseudouridine methyltransferase)
- ELP4 (elongator acetyltransferase complex subunit 4)
- KCTD12 (potassium channel tetramerization domain containing 12)
- IGHM (immunoglobulin heavy constant mu)
- ZNF821 (zinc finger protein 821)
- PAGR1 (PAXIP1 associated glutamate rich protein 1)
- NPEPL1 (aminopeptidase like 1)
- ATP6V0A2 (ATPase H+ transporting V0 subunit a2)
- PLPBP (pyridoxal phosphate binding protein)
- P4HTM (prolyl 4-hydroxylase, transmembrane)
- DDX27 (DEAD-box helicase 27)
- EPOR (erythropoietin receptor)
- ARID1A (AT-rich interaction domain 1A)
- CCND2 (cyclin D2)
- HERC6 (HECT and RLD domain containing E3 ubiquitin protein ligase family member 6)
- PDIA5 (protein disulfide isomerase family A member 5)
- VCAM1 (vascular cell adhesion molecule 1)
- COL4A3 (collagen type IV alpha 3 chain)
- GOLGA1 (golgin A1)
- ARHGAP11A (Rho GTPase activating protein 11A)
- ZNF593 (zinc finger protein 593)
- MLLT11 (MLLT11 transcription factor 7 cofactor)
- C11orf71 (chromosome 11 open reading frame 71)
- ITGA4 (integrin subunit alpha 4)
- NPHP4 (nephrocystin 4)
- MAP3K4 (mitogen-activated protein kinase kinase kinase 4)
- CACNA1D (calcium voltage-gated channel subunit alpha1 D)
- CLEC4A (C-type lectin domain family 4 member A)
- ATXN10 (ataxin 10)
- HADHA (hydroxyacyl-CoA dehydrogenase trifunctional multienzyme complex subunit alpha)
- NOTCH1 (notch receptor 1)
- ATP2B2 (ATPase plasma membrane Ca2+ transporting 2)
- RPA1 (replication protein A1)
- GMFB (glia maturation factor beta)
- RETREG2 (reticulophagy regulator family member 2)
- OR10J1 (olfactory receptor family 10 subfamily J member 1)
- CRH (corticotropin releasing hormone)
- AKR1C2 (aldo-keto reductase family 1 member C2)
- JAG2 (jagged canonical Notch ligand 2)
- MELK (maternal embryonic leucine zipper kinase)
- RREB1 (ras responsive element binding protein 1)
- CGREF1 (cell growth regulator with EF-hand domain 1)
- CCNA1 (cyclin A1)
- NRG1 (neuregulin 1)

Down-regulated or lower (123):
- ZNF84 (zinc finger protein 84)
- PUS7L (pseudouridine synthase 7 like)
- AURKA (aurora kinase A)
- TSKU (tsukushi, small leucine rich proteoglycan)
- FAM149B1 (family with sequence similarity 149 member B1)
- CLEC7A (C-type lectin domain containing 7A)
- ATP6V1D (ATPase H+ transporting V1 subunit D)
- TSPAN4 (tetraspanin 4)
- ERGIC3 (ERGIC and golgi 3)
- ARHGAP33 (Rho GTPase activating protein 33)
- LRP10 (LDL receptor related protein 10)
- ZNHIT1 (zinc finger HIT-type containing 1)
- USP14 (ubiquitin specific peptidase 14)
- COL6A1 (collagen type VI alpha 1 chain)
- IGFBP3 (insulin like growth factor binding protein 3)
- POLD4 (DNA polymerase delta 4, accessory subunit)
- SH3BP5 (SH3 domain binding protein 5)
- METTL4 (methyltransferase 4, N6-adenosine)
- KDELR2 (KDEL endoplasmic reticulum protein retention receptor 2)
- ZRSR2 (zinc finger CCCH-type, RNA binding motif and serine/arginine rich 2)
- RBM34 (RNA binding motif protein 34)
- ARHGAP25 (Rho GTPase activating protein 25)
- ASGR1 (asialoglycoprotein receptor 1)
- FPGT (fucose-1-phosphate guanylyltransferase)
- EIF5A (eukaryotic translation initiation factor 5A)
- CREBBP (CREB binding lysine acetyltransferase)
- LYRM1 (LYR motif containing 1)
- ALDH3A2 (aldehyde dehydrogenase 3 family member A2)
- ZNF148 (zinc finger protein 148)
- ACSBG1 (acyl-CoA synthetase bubblegum family member 1)
- CLN3 (CLN3 lysosomal/endosomal transmembrane protein, battenin)
- BNC2 (basonuclin zinc finger protein 2)
- ZNF93 (zinc finger protein 93)
- NUSAP1 (nucleolar and spindle associated protein 1)
- DNASE1L1 (deoxyribonuclease 1 like 1)
- ALX3 (ALX homeobox 3)
- CASKIN2 (CASK interacting protein 2)
- ARIH2 (ariadne RBR E3 ubiquitin protein ligase 2)
- FKBP4 (FKBP prolyl isomerase 4)
- NOSIP (nitric oxide synthase interacting protein)
- POLR1HASP (POLR1H antisense, pseudogene)
- ATRAID (all-trans retinoic acid induced differentiation factor)
- EAPP (E2F associated phosphoprotein)
- FBXL5 (F-box and leucine rich repeat protein 5)
- TMCO1 (transmembrane and coiled-coil domains 1)
- TLE6 (TLE family member 6, subcortical maternal complex member)
- ASMT (acetylserotonin O-methyltransferase)
- BAHCC1 (BAH domain and coiled-coil containing 1)
- ELK4 (ETS transcription factor ELK4)
- FERMT2 (FERM domain containing kindlin 2)
- HAX1 (HCLS1 associated protein X-1)
- PAN2 (poly(A) specific ribonuclease subunit PAN2)
- PCM1 (pericentriolar material 1)
- DSP (desmoplakin)
- BMP6 (bone morphogenetic protein 6)
- FGA (fibrinogen alpha chain)
- AIMP2 (aminoacyl tRNA synthetase complex interacting multifunctional protein 2)
- HINT1 (histidine triad nucleotide binding protein 1)
- CACNA1I (calcium voltage-gated channel subunit alpha1 I)
- GAPDH (glyceraldehyde-3-phosphate dehydrogenase)
- CHD3 (chromodomain helicase DNA binding protein 3)
- B3GALT1 (beta-1,3-galactosyltransferase 1)
- ERAP1 (endoplasmic reticulum aminopeptidase 1)
- HLA-DMA (major histocompatibility complex, class II, DM alpha)
- CTRL (chymotrypsin like)
- RFX5 (regulatory factor X5)
- APOBEC3G (apolipoprotein B mRNA editing enzyme catalytic subunit 3G)
- ELF5 (E74 like ETS transcription factor 5)
- XBP1 (X-box binding protein 1)
- KIF14 (kinesin family member 14)
- FDFT1 (farnesyl-diphosphate farnesyltransferase 1)
- ASB9 (ankyrin repeat and SOCS box containing 9)
- LOC100170939
- ANKRD12 (ankyrin repeat domain 12)
- BEND5 (BEN domain containing 5)
- ZNRF4 (zinc and ring finger 4)
- JPT2 (Jupiter microtubule associated homolog 2)
- ALDH6A1 (aldehyde dehydrogenase 6 family member A1)
- CDHR1 (cadherin related family member 1)
- RAC2 (Rac family small GTPase 2)
- KDM3A (lysine demethylase 3A)
- CD81 (CD81 molecule)
- ANKHD1 (ankyrin repeat and KH domain containing 1)
- ZPBP (zona pellucida binding protein)
- CRHR2 (corticotropin releasing hormone receptor 2)
- TMEM258 (transmembrane protein 258)
- GNPDA1 (glucosamine-6-phosphate deaminase 1)
- CD247 (CD247 molecule)
- ATP2A3 (ATPase sarcoplasmic/endoplasmic reticulum Ca2+ transporting 3)
- GJD2 (gap junction protein delta 2)
- ARAP2 (ArfGAP with RhoGAP domain, ankyrin repeat and PH domain 2)
- AKTIP (AKT interacting protein)
- RPAP1 (RNA polymerase II associated protein 1)
- EP300 (EP300 lysine acetyltransferase)
- DNAI2 (dynein axonemal intermediate chain 2)
- SGF29 (SAGA complex associated factor 29)
- ATP6V0C (ATPase H+ transporting V0 subunit c)
- DMAC2L (distal membrane arm assembly component 2 like)
- ZNF839 (zinc finger protein 839)
- GPAA1 (glycosylphosphatidylinositol anchor attachment 1)
- JMJD6 (jumonji domain containing 6, arginine demethylase and lysine hydroxylase)
- GTF2E2 (general transcription factor IIE subunit 2)
- AASDHPPT (aminoadipate-semialdehyde dehydrogenase-phosphopantetheinyl transferase)
- CES2 (carboxylesterase 2)
- LINC01565 (long independently transcribed non-coding RNA 1565)
- ATP5MG (ATP synthase membrane subunit g)
- HIP1R (huntingtin interacting protein 1 related)
- LOC100506162
- KCND3 (potassium voltage-gated channel subfamily D member 3)
- DPP6 (dipeptidyl peptidase like 6)
- NOC2L (NOC2 like nucleolar associated transcriptional repressor)
- ZSCAN12 (zinc finger and SCAN domain containing 12)
- DAXX (death domain associated protein)
- CDK5RAP3 (CDK5 regulatory subunit associated protein 3)
- HBB (hemoglobin subunit beta)
- LPGAT1 (lysophosphatidylglycerol acyltransferase 1)
- HLA-DRA (major histocompatibility complex, class II, DR alpha)
- BMP8A (bone morphogenetic protein 8a)
- ZP2 (zona pellucida glycoprotein 2)
- RBPMS (RNA binding protein, mRNA processing factor)
- ARHGEF17 (Rho guanine nucleotide exchange factor 17)
- CDKN1C (cyclin dependent kinase inhibitor 1C)
- INF2 (inverted formin 2)
